CPC014 HA1E 6H-hy-11001-10.0
Homo sapiens, Enrichr library LINCS L1000 Chem Pert

Set type: genes differentially expressed after treatment with a drug or compound
Resource: https://clue.io/

Up-regulated or higher (130):
NR3C2, ANGPT2, ITCH, AKAP9, CMTM6, DTX2, KLHL20, ZNF493, LIMCH1, NRG1, RREB1, ST8SIA3, ASS1, HUS1, WSB2, RNF19B, ACOX1, SYNRG, CDK10, IFT81, CTLA4, LILRB3, RTN3, PPP2R5D, CST6,
ATP6V0A2, NPTN, PPFIBP2, NALF2, KCNA2, MAB21L1, AGER, GOLGA1, KRT5, TIMP3, NPEPL1, TGFBR2, HUNK, ABHD4, KLK13, DPT, DKFZP434A062, PPFIBP1, IER3IP1, TCF12, IFI44L, PRR16, JUN, DDX28, EIF1AX,
NABP2, KRT6A, AHCYL2, RPA1, BBIP1, HNRNPL, AFF1, ATP6V0A1, CRAT, PCLAF, IGFALS, ATXN2L, NOS2, MFNG, ECEL1, BCL6, MTMR7, RASGRP2, IL22RA1, TANK, ITGA2B, PRKCI, WDR59, ERAL1, ITGB4,
IGF2R, RETSAT, NR2F6, PLGRKT, CFAP298, CIB2, EVI5, SUV39H1, HNRNPA3, ATOSB, MAPKBP1, FASTKD5, PHACTR1, TBC1D1, NR3C1, BMAL1, TG, EFCAB11, AAK1, PARM1, ITGA2, ZKSCAN4, WDR83OS, APOA1, PSD3,
TFPI, IGHM, EPS15, PKLR, WASHC3, PRAMEF11, WNT7A, CPSF7, APOE, APOOL, IGFBP1, EHD2, PEG3, H2AZ1, GART, FAM131A, HTR5A, REEP4, PRPF18, GATD3, ICAM2, ALDH1A3, STX16, EIF2B3, PHC1,
EID1, TNFRSF25, ITPR1, PTPRC, CXCL2

Down-regulated or lower (190):
AASDHPPT, ACO2, ADAM11, ADAMTS2, ADCY1, ADM, AHNAK, AICDA, AKR1C1, ANGPTL2, ANKHD1, ANKLE2, ANKRD36BP2, ANXA11, ANXA5, AOC4P, ARHGAP25, ARHGAP28, ARID3B, ARIH2, ARL4D, ASB1, ASPN, ATP6V1D, ATP8A1,
ATXN7L1, BABAM2, BCAT2, BHMT, BIN1, BLNK, BLOC1S1, BNC2, BTN2A1, C11orf71, C12orf43, C3, CA12, CALM1, CALU, CAMK1G, CAPNS1, CAT, CCDC25, CCDC33, CCDC40, CCHCR1, CCKAR, CCN2, CCR9,
CD28, CD4, CD86, CDK11A, CHD7, CHI3L1, CHIC2, CLDN9, CNDP2, COA1, COL5A1, COPS7A, COPS7B, CPEB3, CRB1, CRBN, CREB1, CRIM1, CRISP1, CROCC, CRYZ, CTF1, CTRL, CUL4B, DAXX,
DCAF8, DCLK2, DCP1A, DCPS, DDIT4, DDX3X, DEGS1, DENND1C, DHRS11, DHTKD1, DMAC2L, DNAH3, DNAJA3, DNAL4, DNM1, DOK4, DOK5, DRD1, DSCR4, DTNB, DUS1L, EGFR, EIF2B1, ELF5, EML3,
FAM162A, FAM32A, FBXW4P1, FCHSD2, FFAR2, FKBP4, FLOT1, FMO5, FZD5, GABRA4, GADD45A, GAS2, GBX2, GET1, GGTLC2, GIMAP5, GJB1, GNA12, GNAO1, GNAS, GNAT1, GNPDA1, GPC4, GPR25, GRB10,
GRIN2C, GRM1, GTF2E2, H1-1, HAND2, HCN2, HEG1, HESX1, HFE, HKDC1, HOXA2, HPCAL1, HROB, HTATSF1, ITGB5, JADE2, KHDC4, KIF14, KLHL21, KXD1, LAGE3, LIPA, LYRM1, MAMLD1, MAP2K5,
MAPKAPK2, MELK, MVB12B, MYO15B, NMT1, NOSIP, NSUN7, NUP93, NUS1P3, OXA1L, P4HTM, PHKG2, PPP1R17, PPP2R5B, PRCP, PSME2, PSPH, PTK2B, PTPRK, PVRIG, RAB11B, RAC2, RALA, RBM12B, RECK,
REX1BD, RFC2, RPIA, RPN1, SGCB, SLC38A6, SORBS3, SQOR, STAT3, STAT5B, TP53BP1, TRIM13, TSR3, TWF2, WASHC5
